Organism: Homo sapiens
Source: Enrichr library RNAseq Automatic GEO Signatures Human
Set type: genes differentially expressed between conditions of a GEO RNA-seq study

Up-regulated or higher (250):
ABCA4, ABCC5, ABL2, AC234582.1, ACACA, ACAD10, ACOX3, ACVR2B, ADAMTSL4, ADCY10P1, ALDH3B1, ALPK1, ALPP, ALS2CL, AMMECR1, AMPD2, ANKRD34A, AP000769.1, ARHGEF26, ARMCX1, ASS1, ATAD3B, ATG2A, ATP13A3, ATP6V0A1,
BACH1, BANK1, BBIP1, BCAM, BCKDHA, BECN1, BLVRB, C5, C6orf132, CACNB4, CALB1, CALR4P, CARD11, CD177, CDA, CDH2, CDK18, CDKN1B, CELSR3, CEMIP2, CERT1, CFAP276, CGN, CH17-431G21.1, CHPF2,
CLDN1, CLEC16A, CLIC5, CLIP4, CLPB, CLSTN3, CNNM2, CPA4, CPNE7, CRACDL, CYB5D2, CYLD, CYP4V2, DAB2, DBH, DDAH1, DHCR24, DNAL1, DNPH1, DYRK1B, DYSF, EFCAB14, EFR3A, ENTPD7, ENTREP3,
EPS8L2, ERCC5, ERLIN2, ETFB, EXOC4, FAT3, FCHSD1, FDFT1, FDXACB1, FOXRED1, FRAS1, GABARAPL1, GABRP, GADD45A, GALC, GCNT2, GFPT1, GFRA1, GMPR2, GRHPR, GRK3, GTF2IP4, H2BC5, H4C9, HDAC9,
HHAT, HHLA1, HMBOX1, HMMR, HSD17B8, HSPG2, IFT46, IGDCC4, IL18, IL1RAPL1, IMPACT, INPP4B, ITGB2, ITGB3, JCAD, KCNAB2, KCNE4, KICS2, KISS1, KLF5, KRT4, LATS2, LETM2, LHPP, LRRK1,
LRRN4, LZTFL1, MAMDC2, MATN2, MIEF2, MIGA1, MIMS2, MITF, MROH1, MRRF, MUC1, MYPN, NABP1, NBEAL1, NEK11, NEXN, NLRP10, NME1-NME2, NMNAT2, NNMT, NOP9, NT5C2, NUDT12, NUMBL, OPN3,
ORMDL3, PADI1, PAIP2, PAPSS2, PDCD4, PDZD2, PHTF1, PIP5K1A, PITPNA, PLCD3, PLEKHG7, PLXNB1, PNPLA4, PPME1, PPP1R10, PPP1R12B, PPP2R2D, PSG4, PSG5, PSMC4, PTPRQ, PTPRR, RAB4B-EGLN2, RAPGEF2, RASAL2,
RBM20, RBP5, RELN, RGS5, RHOBTB1, RHOQ, ROCK1, RP11-403F21.4, RP11-515E23.1, RP11-603J24.9, RP4-663N10.3, RPL13AP20, RPS6KL1, RUSF1, RYR2, SACK1H, SAP30L, SARDH, SAV1, SCD5, SCEL, SCRN2, SEMA3E, SH3BP5L, SHTN1,
SIAE, SLC1A7, SLC22A15, SLC37A3, SLC44A3-AS1, SLMAP, SPSB3, STARD13, STAT4, STC2, STXBP2, STXBP6, SYBU, TBC1D5, TEAD3, TGM1, THSD7B, TIMM17B, TMEM139, TNFSF13, TNKS, TNRC6B, TOB1, TRAPPC14, TRIP11,
TRNP1, TRPM4, TSLIG3A, TTC33, TTC9, UBAP1L, UBL3, UCP3, UHMK1, UPK3B, VGLL3, VPS33A, VXN, WBP2, WFS1, WIPI1, WWC1, YOD1, ZBTB4, ZKSCAN1, ZMAT3, ZNF267, ZNF558, ZNF83, ZSWIM4

Down-regulated or lower (250):
ALDH18A1, ENDOD1, ITPRIPL2, C19orf48P, ERLIN1, PRMT6, PTBP1, SERTAD2, ECE1, TMEM183A, ESAM, SERPINE1, RIN2, DGKZ, INSIG1, G0S2, GRK2, NPAS2, CTNNBIP1, POLG, COL13A1, DNMBP, SEMA3C, STX1A, RCOR1,
SLCO4A1, PPP1R37, FAM20C, GINS2, SRSF3, STS, EIF5, OTULIN, TUBB3, SH2B3, MYO9B, ITGA6, YES1, PPM1F, RAP2B, LPCAT3, CYB561, PNRC2, RNF14, CASP2, PGM1, SLC7A1, RPRD1B, FLOT2, WDR82,
TCEAL4, ADGRG1, RCC2, DLG3, SAPCD2, UBE2Q1, TOX2, ADAMTS15, VEGFA, ARL4C, ETV4, PFKFB3, BTF3L4, PHF19, OLFML2A, IGFBP1, IGFBP3, TSPAN4, ARPC5, PFKP, SELENON, PSMA4, NQO1, TM7SF3, CDCA4,
BCAR3, EI24, FUT8, C11orf24, CAV1, MARCKSL1, ATF5, F2RL1, DDIT4, PTPRJ, SLC20A1, JAG1, DDHD2, TMEM158, SPRY1, FZD1, RP11-673C5.1, OGFR, MMP14, SH3PXD2A, S100A2, CTDSPL, TINAGL1, SERPINB8, GPAT3,
APAF1, ZNF618, CIZ1, SDC2, UBTD2, KLF13, LPIN2, H1-0, PLAU, LOXL4, CDC25B, MYBL2, LPAR1, USP13, HPCAL1, RP2, IL11, C8orf33, CAMK4, EMC10, P2RY2, MAZ, SRF, TRIB2, SDC3,
PKN1, ZNF395, PLK1, TARDBP, CABLES2, PRCP, FSCN1, QSER1, EVI2B, LOXL2, IRAK1, TTYH3, EIF4EBP2, ADSS2, ZCCHC24, SOX9, RUSC1, CLIC4, HLA-A, NXT2, STEAP3, MCU, NRP1, FOSL1, IGFBP4,
LRRC8A, NAA50, CTDSP1, NIBAN1, ADIPOR2, RTL10, NDRG1, ZNF22, RETSAT, KCTD9, KRT81, CDC42EP1, PEG10, GPD1L, CISD1, ENPP1, ATXN7L3B, MT1E, PHLDA2, NIPAL3, CNP, PLAC8, HBEGF, TENT5C, PPP4R1,
PTPRF, NECTIN1, STMN3, DAZAP2, CASC3, MGAT1, AZIN1, ITGB5, ARHGAP29, TCF19, RAP1B, TBC1D8, SPRY4, EFNB2, PCLAF, SRC, CMTM6, SLC2A3, KCNN4, TSPAN15, SNW1, COL6A1, IMP3, DNAJC9, MED24,
COMMD7, PAQR4, EXT2, E2F4, PHTF2, AXL, PSMD5, HMGB1, ILDR2, SLC35B2, CCDC43, TGFA, NES, AKAP12, PPAT, ADAM19, ANTXR2, CRISPLD2, EMB, ANP32E, TNIP2, DUSP5, HGSNAT, CLDN4, GIT1,
MT1X, ZNF488, KRT80, SERPINB9, STC1, POLR1D, MYEOV, UBE2Z, HMGA1, ASPH, WNT7B, COL6A3, COQ9, BCL2L1, BASP1, TNFRSF6B, UACA, ATP1B1, RRM2, MT2A, CARD10, SPDL1, PTPRA, TUBB6, NRAS

Gene set: Tdp43 Srsf3 Downstream Mda-Mb231 GSE98016 2
Study: GSE98016
